# CHCHD4

Organism: Homo sapiens
Source: Harmonizome dataset LINCS L1000 CMAP CRISPR Knockout Consensus Signatures
Set type: gene perturbation
Association: gene-gene associations by differential expression of gene A following perturbation of gene B
Measurement: gene expression by L1000 assay

coiled-coil-helix-coiled-coil-helix domain containing 4. CHCHD4, a component of human mitochondria, belongs to a protein family whose members share 6 highly conserved cysteine residues constituting a -CXC-CX(9)C-CX(9)C- motif in the C terminus (Hofmann et al., 2005 [PubMed 16185709]).[supplied by OMIM, Mar 2008] (NCBI Entrez Gene Database, 131474)

Increased expression (248):
IFI27, XIC, RSAD2, IFI6, IFI44L, ISG15, DNAJA3, IFIT1, OAS2, IFIT3, ATF3, TNFSF10, ADIRF, CXCL10, COG7, FXYD3, THBS1, ISG20, MT1E, IFITM1, MT1G, WT1, MT1F, HERC5, SPINK1,
EVI2A, LY96, BAMBI, ADAM10, DAXX, DCN, BST2, IFIH1, ASS1, OPTN, IFI44, CSRP3, CXCL11, CCNA1, BDH2, HTR2B, PCK1, IFI16, OAS1, TRAM1, RIGI, HPGD, OASL, CLDND1, SAMD9,
MX1, MAT2B, AMIGO2, H2AC6, IFIT5, C1orf54, IFI35, RANBP9, HERC6, MX2, EGR3, XPO7, CA2, DDX60, MT1H, PTGER4, MCL1, H2BC5, NAT1, LUM, ERGIC2, SAT1, BIRC3, ARPP19, BCL2A1,
GABARAPL2, SAR1B, MDK, RTP4, GATA6, SULF1, ELOB, MYRF, GOLT1B, CD69, RNPS1, MAGEA3, RGS4, SCGB2A1, MMP11, COG5, MPHOSPH8, IRF1, IRF9, ABCA8, ATP6V1C1, ERAP2, SCGB1D2, CASP1, SCGB2A2,
CAV1, TMEM106B, DNAJB9, PDCD10, PEX2, GPR65, MYO1C, EIF2S3, VNN1, MAGT1, PHF11, IL15, AKR1C3, IFIT2, AK4, UPP1, MT1HL1, OAS3, TMEM140, PCTP, CASP8, USP18, XAF1, GRB7, UQCR11,
ATG5, TNFSF4, CHAC1, COMMD3, TCIM, COL11A1, FIS1, HILPDA, JCHAIN, TMEM59, IL1A, GIMAP4, SSBP2, GUSBP3, MSR1, SLC17A5, CLIC5, ERAP1, ADH5, LAGE3, FEZ1, TRIM38, CCL8, SULT1C2, STOM,
SFRP4, FBN1, BPHL, NMRK1, ZBTB10, TUBB2A, NPIPB3, SLC16A1, RAB8B, PRSS21, IRF7, TDO2, GULP1, LRRC17, MRS2, SSPN, MT1X, MRPL17, LAMTOR3, TRIM22, ZNF410, F2RL1, PDGFRA, USP15, GDE1,
COMMD10, KMO, MT2A, ZEB2, SGCE, EPCAM, FKBP11, SLC30A1, JPT1, SP100, TXNDC15, ATG12, CD59, RIOK3, BET1, SMURF2, ATP5PD, ADAM12, ETNK1, REEP5, VAMP8, GCH1, ZNF267, CKS2, FKBP1B,
MRPL42, COX5B, EIF5, CHMP5, MMP19, GBP2, LIPT1, ATP6V1D, RBKS, NPY1R, CNIH4, TMEM14B, MAGED2, NEK7, IL32, DEFB1, TMEM50B, C1orf115, CYB5R4, SP110, ARHGEF3, ABCG2, SEMA3C, MRPS16, MICB,
CREM, AVPI1, TDRD7, TM2D1, SELENOT, OGT, UBE2B, TSPAN31, GRAMD2B, SELE, CAMK2N1, CXCL12, TANK, GEMIN6, TGIF1, CLDN7, ASNS, ATRAID, UXT, ZNF277, IFT20, ABAT, PLEKHA5

Decreased expression (248):
RPS4Y1, KDM5D, HMGCS1, EIF1AY, FASN, MAP7, TNC, RAPSN, TGFBI, SETBP1, FADS1, RGS5, DHCR24, SPRED2, DDX3Y, LTF, CST3, ZBTB18, HLA-DPA1, GPX3, UCP2, TBC1D16, PMP22, SYBU, ADCY1,
APMAP, SKIC2, SLC29A1, IRAK1, STC1, ARID1A, MBOAT7, DDAH1, EFHD2, LIMCH1, YBX3, OLFM1, COL18A1, SPRY2, LMNB2, CTSZ, SCARB1, TARDBP, LSS, CCL19, SQLE, FABP7, GAL, NCOR2, PCP4,
TIMP4, DHDDS, BCLAF1, GRB14, DHCR7, PRKCSH, IGSF3, CALML3, TCTA, CBX6, QPCT, GPC1, PYGL, OBSL1, FLOT2, MGLL, AKT1, DEGS1, CIT, SFTPD, CALCA, NUCB1, INSR, HLA-DQA1, SORBS2,
TSPAN4, TPSAB1, TUBB4B, HOMER2, ELAC2, USP7, HS2ST1, RERE, LGR5, SEPTIN10, PLK1, RBPMS, GAA, LRP4, STEAP3, GRINA, SNRNP70, IMPA2, H2AX, STUB1, HNRNPA3, MTA1, CEBPA, INTS1, TGFB1,
DHFR, COL4A3, CENPB, ACSL1, ELN, PKN1, NAV2, CHST2, NSMF, TLN1, ACADVL, FCER2, LRP8, GSTT1, CTNNBIP1, NT5DC2, FRS2, MAZ, RRBP1, KANK1, PRRC2A, NELL2, EXPH5, AGPAT5, PTPRE,
SNRPA, NR2F1, TSPO, STRN4, PNN, CRLF1, MYBL2, IGFBP4, TLE2, SFTPC, PAX5, GYS1, SOX2, NEFM, REPIN1, ABHD2, CSK, BEX1, ASPH, ZBED1, CLIP2, TMEM176A, TRIO, APOD, USP13,
SLC38A1, CCDC86, SORBS3, MAOA, MCF2L, TACC3, KCND3, DSG1, CNOT3, SUB1, SPINK5, LPCAT1, SHOX2, TCF4, SREBF2, KIF1B, CXCL1, PFKL, CD302, VPREB3, ENG, SCAMP4, GNAS, BRD4, KHSRP,
ZNF580, ATP5F1D, SPRY4, LYZ, MAP2K2, MGAT4B, KIF1A, WWTR1, MET, LAMB1, ERBB3, FAM53B, ADISSP, MGP, ATP13A2, TRIM28, VWA1, NRSN2, LORICRIN, DNMT1, FARP1, CACNA2D2, UBE2S, SCRIB, CBX5,
FOXM1, AGAP1, INPP5A, SH2D2A, GRAMD1B, ABCC3, NETO2, CALR, ZSWIM8, IPO13, RETREG1, SC5D, AKAP7, GSTA4, SSRP1, CD8A, HLA-DQB2, PRR7, DKFZP586I1420, ARHGDIB, SMTN, PGC, TACC2, P3H2, VSNL1,
YBX1, CIZ1, KIF14, BPIFA1, KIF5B, RTN3, NSD2, LRFN4, SYNM, SCD, GRAMD4, TROAP, PLXNA1, NOC2L, KRT17, MB, HNRNPUL1, DGCR8, TCF7L1, BICD2, EIF6, TBC1D9B, KANK2

Link: https://ncbi.nlm.nih.gov/gene/131474
